c-MYC_KD_GDS2526_113_human_MDA-MB-231 BREAST CANCER cell line
Homo sapiens, Harmonizome dataset GEO Signatures of Differentially Expressed Genes for Gene Perturbations

Study: GDS2526
Link: http://www.ncbi.nlm.nih.gov/geo/query/acc.cgi?acc=GDS2526
Set type: gene perturbation
Association: gene-gene associations by differential expression of gene A following perturbation of gene B
Measurement: gene expression by microarray

Increased expression (230):
AACSP1, ADGRA1, ADGRG4, ADRA2C, AGPAT1, AKAP5, AKNA, ALS2CL, ANKRD30BP2, ANXA2R, APBB1, APLP2, ARF5, ARHGAP30, ARL15, BHLHE22, BOLA2, BRD9, CALCA, CASR, CCDC92, CCT8L2, CELA3B, CIC, CRCT1,
CREBL2, DCLRE1C, DDX3Y, DGKE, DIPK1B, DLK2, DOK4, DPPA5, DPY19L1P1, DSCR9, DTWD2, EBPL, EIF2D, EIF4E2, ELP1, EMC4, EPHA1-AS1, ERVV-1, FABP5, FAM216B, FAM238C, FBXO10, FLJ12120, FLJ45482, FOS,
FOXP3, FRMPD1, FSIP2, GALNT6, GEN1, GJA9, GLG1, GLIPR1L1, GNRHR, GPATCH11, GPN1, GREM2, GUCY1B2, H2BC13, H2BC5, HBE1, HCG9, HHCM, HOXC10, HSD3B2, HSPA5, ICE2, IDE, IGLON5, IGLV1-40,
IGLV4-3, IL17A, ILF2, IRAK1, ISL1, ITPR2, KCNC3, KIAA1661, KIF4A, KLLN, KRT10, KRTAP7-1, KRTAP9-4, L1TD1, LEF1-AS1, LGR6, LINC00298, LINC00311, LINC00527, LINC00563, LINC00654, LINC01096, LINC01260, LINC01343, LINC01520,
LIPI, LOC100131496, LOC100132891, LOC101927196, LOC101928597, LOC101928989, LOC101929284, LOC149373, LOC202181, LOC283435, LOC285812, LOC339874, LOC388210, LOC440346, LOC440982, LRFN5, MCEE, MEGF8, MEIOB, MICB, MINAR1, MIR210HG, MKS1, MRPS23, MVD,
MYO18A, MYORG, MYPOP, MYT1, NBPF1, NCK2, NME9, NMUR2, NRIP2, NUDT22, NUP98, OCM2, OR7E104P, OTOS, PAG1, PCDHA5, PDE6H, PDILT, PDZD11, PJA1, PLEKHM3, PLIN1, PNLIP, PRR15, PRSS21,
PRXL2A, PSMD14, PTPN3, RAC3, RAD18, RAI2, RALB, RAX2, REXO1L1P, RNF121, RNF149, RNF168, RPSA, RSU1P2, SAAL1, SARDH, SART1, SCGB2A2, SELPLG, SERPIND1, SERTAD4BP, SHD, SHISA5, SHOC2, SLC15A1,
SLC16A4, SLC25A33, SLF1, SMIM30, SNORA72, SNX17, SNX19, SPSB2, SQOR, ST6GALNAC6, STARD4, STEAP2, STK31, STN1, SUDS3, TBC1D22A-AS1, TDRD5, TDRD9, TEN1, TM4SF20, TMBIM1, TMCC2, TMEM185A, TMEM216, TMEM26-AS1,
TMEM61, TMPRSS4, TMX2, TNIP2, TSPAN14, TST, TTC13, TTLL5, TXLNA, TYSND1, UBE2G2, USP43, USP46, USP51, UTS2, VGF, WDR76, WHR1, XAB2, XPNPEP1, ZBED2, ZBTB2, ZFP14, ZKSCAN8, ZNF257,
ZNF510, ZNF511, ZNF581, ZNF721, ZNF763

Decreased expression (244):
BCAR3, C2CD5, SH2D2A, MEF2C-AS1, SCNN1D, MUCL3, HAGH, FGF17, ZPLD1, MAPT, RAP1GDS1, CATR1, DUS3L, PRSS50, OPN3, ZBTB26, LIMA1, LILRA4, RNF182, RNF138, HARS2, LINC00628, LINC00839, CACNA1G, SYNE4,
TTC36, RGS16, SMYD5, IGFBPL1, PABIR2, TMEM184C, FAM78A, SGCE, DANCR, UNC50, LNPK, SURF2, FNTB, TMEM143, RPS4Y1, MYO1E, CTDP1, IFI27L2, ALPL, R3HDM1, PHLDA3, TPSB2, OR2F2, ZCWPW2, LOC400541,
LOC400464, GPRC5C, MIP, HOPX, MIR17HG, H2AC16, A2ML1, SSTR4, FCN3, PPP1R9B, ZDHHC5, ITGA2, UBA5, POU6F2-AS2, ETAA1, LL0XNC01-116E7.2, CHAMP1, GASK1A, ASH2L, NELFA, ASB15, MIR21, NTRK1, KLRK1, LSM1,
KCTD20, GPR84, LOC100131510, MRPS6, AGAP11, GABRR3, SYNE1, ZSCAN18, NOD1, LOC100507006, NEMP2, PCDH10, TBC1D23, CES1, PSD, NT5C3B, ASCL5, CEP295, KIF14, SSR4P1, NPR1, MMP17, TRIM41, PRSS1, AMPD1,
FANK1, USHBP1, KRTAP4-8, LOC728061, ENOPH1, LOC283737, LOXL4, SLC25A36, CLC, FAM86B3P, NAT14, ATP8B5P, TEX19, SYT3, LOC283693, ASF1B, ZNF124, SP7, VAV3, CHORDC1, CNTN5, TRMT112, KCNK3, ARPC2, GPBP1,
COX7C, LOC728084, LINC01252, LBX1, CCNE2, ALDH4A1, RCOR2, DCK, DHX36, CDH17, LOC100133130, FBXL15, PTGIR, RPS10P7, WRN, B4GALT4, LOC653602, UTP3, PRR19, CARD11, LOC100287221, VANGL2, LRFN3, CD81, BPIFA2,
IL34, PROS1, LDHAL6B, COL16A1, LOC100507487, TRPV3, SCN3B, HRH3, CA4, FLJ30679, FAM186B, OPLAH, QRSL1, PRPSAP1, TIGD6, PSMB6, COQ10A, PIP4P2, PSMC1, DDX4, SLC16A1-AS1, TNFRSF10A-DT, BEST2, LOC100310756, LINC00309,
TMEM154, RFPL2, GAPDHS, TMEM161A, CHDH, PEX11B, CSPG4, ZSWIM1, PACSIN1, TUBA8, SMAD1, BEND3, RHEBL1, TFG, NAE1, EIF4H, SNX6, SMURF2, SPMIP11, SLC7A8, BSPRY, AQP5, GPR63, FZD8, NOP10,
SNX27, RMI1, SRSF4, CENPQ, MIOX, NTAN1, ZNF197, ABHD2, LOC114224, PTS, TIMD4, TRPM4, RCC2, GORAB, CDH8, SV2B, BCORL1, AARS1, LOC102723704, PPP1R2, LRRC4, ARL13B, OR7A17, DDRGK1, SLC35E3,
LINC00382, TMCO5A, ZNF439, HCG27, MCM8, DRC2, SCAI, C4BPA, BOLA1, COXFA4, DEPDC5, MYLK4, NAIP, FRYL, CBLN1, DLST, AHR, USP8, NDUFA8
